Belumosudil (mesylate)_SNU-1
Homo sapiens, Harmonizome dataset Tahoe Therapeutics Tahoe 100M Perturbation Atlas

Belumosudil (mesylate) perturbation in SNU-1 cell line (Tahoe Therapeutics)

Set type: drug perturbation
Association: gene-drug perturbation associations by differential expression of gene following drug perturbation
Measurement: gene expression by RNA-seq

Increased expression (100):
PDE4D, HSP90AA1, HDAC9, SRRM2, CITED2, PKM, PDGFC, POTEF, EIF4G2, UBC, SHC1, ZNF608, FLNB, RPL4, EML4, DSCAM, YAP1, ANKRD12, EZR, CSF1, RPL3, BCLAF1, ANXA1, H1-4, GLS2,
BRD2, TJP1, CHD1, IQGAP1, ITGB1, RHOA, GOLGA4, CD55, LATS2, ROCK1, ERC2, ARIH1, RPL21, ARHGAP25, SIK3, TPM3, PPP1R15A, RAB7A, SON, SPATS2L, MED13, OSBPL8, TPD52, KIF5C, PHLDA1,
TACC2, TRIP12, FER1L6, SGMS2, BRD4, ADAM9, DDAH1, ECT2, DSTN, HSPH1, TMF1, CRY1, HERC4, ZNF451, TM9SF4, TASOR2, SBF2, PSME4, PPP3CA, MYADM, GOLGB1, TSC22D2, YTHDC1, SEC24A, USP47,
ATP9B, DIAPH1, MAP3K14, RBPJ, PRP4K, RIOK3, SREK1, NUP58, TBK1, RALGAPB, ZBTB38, TOP2A, MYOF, SENP6, DUSP6, CCDC88A, MACF1, SFSWAP, SUCO, CD2AP, UTY, TRIM24, FXR1, EEF1A1, LCOR

Decreased expression (100):
GAPDH, HSPA5, TPT1, B3GALT1, RBMS3, CPED1, BMP10, SCD, VCL, TMSB4X, IMMP2L, RPL35A, RPL37A, RPL31, PDE4B, RPS13, CAMKMT, RPL12, ENOX1, TNFRSF11B, S100A6, PTMA, CACNB4, RPLP1, RPS23,
HSP90B1, ACTG1, RPS25, PRELID2, RPL11, WSB1, ZEB1, PGK1, PNISR, RPL36, STAT1, EIF2S2, RPL7A, RPS3, RPS12, LOC112694756, RPLP2, GARS1, RPL9, NFIA, RPS19, RPL26, CCND1, GCNT1, RPS24,
RPL23, HDLBP, RPL34, RPS8, NAP1L1, RPLP0, ANK2, MTHFD1L, DENND1A, SSBP2, SQSTM1, RPL19, RPS27A, SMYD3, RPL38, RPL13A, PARP14, RPS29, LARS1, RPS21, EEF2, FOXP1, RPS27, NEBL, S100A4,
CANX, INTS6, PDE10A, RPL36A, NPAS2, RPL27A, PDE7B, RBM39, HSPA8, RPL28, RPS11, EBNA1BP2, RPS16, FKBP10, G3BP1, CRPPA, ARL4C, RPS5, NBEA, UQCRB, LARP1, FTL, ANKRD11, NFE2L2, AGPAT3
